Organism: Homo sapiens
Source: Enrichr library LINCS L1000 Chem Pert
Set type: genes differentially expressed after treatment with a drug or compound
Resource: https://clue.io/

Up-regulated or higher (58):
ARFGEF1, ABCA6, EIF1AX, NPHP4, DPM2, EIF4B, MTMR7, BMP3, MAP2K2, SKIC2, AAK1, ASB4, ZNF821, BUB1, DYRK1B, DNTTIP2, ARHGEF17, ABI2, SYNE2, KBTBD2, BAZ2A, ALG12, HLA-DRA, ENC1, ARL4A,
EDAR, ARHGEF7, AURKA, NCR3, RASGRF1, ESR1, ATAD2, CASP10, LMAN2L, LMBR1L, NPRL3, NBR1, CDH17, ZSWIM1, MELK, ARPC2, ABCA5, SLC75A1, TAOK2, ENPP1, STXBP1, LHCGR, TMEM230, MEIS3P1, ARID4B,
CDC14B, CRB1, CCHCR1, ELAVL2, APMAP, COPZ2, ATP2B1, LPCAT4

Down-regulated or lower (31):
ARHGAP35, BTF3P11, DKC1, CLEC1B, TOR1A, IRF5, TEDC2, ALDOA, RPS6KA1, GNPDA1, HES1, BGN, DHX29, ARHGDIA, FHL2, SPDL1, BDH2, CCNB2, BAG3, POLD4, HS3ST3A1, CDH4, KEAP1, EED, RFC2,
DPT, CD47, PRDX2, IMPG1, TAFAZZIN, PARM1

Gene list: CPC006 VCAP 6H-bms-754807-10.0
